# Genes Down-Regulated In Microglia Vs Macrophages PMID28671693

Organism: Homo sapiens
Source: Enrichr library HDSigDB Human 2021
Set type: gene signatures collected for Huntington's disease research
Resource: https://www.hdinhd.org/

Genes (422):
ABCC3, ABRACL, ACAT2, ACE, ACOT1, ACOT13, ACOT2, ACP5, ACTN1, ADA, ADAM8, ADD3, AGPAT4, AHNAK, AHR, AHRR, ALDH1A2, AMDHD1, ANKRD29, ANPEP, ANTXR2, ANXA1, ANXA2, ANXA2P2, ANXA6,
AP1S1, AP2S1, APBB2, APLP2, ARHGAP10, ARL4C, ARRDC4, ASGR1, ASRGL1, ATP5MC3, ATP5MF, ATP5MG, ATP5MGL, ATP5MJ, ATP6AP2, ATP6V1A, ATP6V1F, ATP9A, B2M, B3GNT8, BCL2A1, BIRC3, BLOC1S2, BLVRB, BNIP3,
BST1, C5AR1, CA2, CADM1, CALM2, CAMK1, CAPG, CAT, CCDC43, CCDC88C, CCL2, CCL22, CCR2, CCSER1, CD101, CD151, CD22, CD300E, CD300LB, CD36, CD44, CD63, CD68, CD82, CD9,
CDC42BPA, CDK14, CDYL2, CELSR1, CES1, CES1P1, CFD, CFP, CHI3L1, CLEC10A, CLEC11A, CLEC12A, CLEC4E, CLIC4, CLIP4, CNIH3, CNN2, COL23A1, COL6A1, COLEC12, COX5B, COX7A2, COX7A2P2, CPNE8, CPT1A,
CR1, CR1L, CRIM1, CRTC3, CRYBG1, CSF1, CSNK2A1, CSNK2A3, CSTA, CSTB, CTNNAL1, CTSD, CTSK, CTSL, CTSS, CTSV, CTSZ, CTTN, CYGB, CYP27A1, CYP27B1, CYSTM1, DAPK1, DHCR24, DHCR7,
DIXDC1, DOK2, DRAM1, DTX4, EBP, ECE1, ECM1, EIF4E3, EIF5A, EIF5AL1, ELOB, EMILIN2, EMP3, EPAS1, EVA1B, FABP3, FABP5, FABP5P3, FAM131B, FBP1, FCMR, FCN1, FCN2, FGR, FLNA,
FLNB, FPR2, FPR3, FRY, FTL, FUCA1, FXYD6, FXYD6P3, FYN, G0S2, GALM, GAS7, GCHFR, GCNT1, GFOD1, GLIPR2, GLUD1, GLUD2, GM2A, GPNMB, GPR157, GRB10, GSTO1, GSTP1, HEXB,
HIP1, HK3, HLA-DQA1, HLA-DQA2, HLA-DQB1, HLA-DQB2, HSD3B7, HTR7, HTRA4, IFI30, IGFBP7, IL1RN, IL27RA, INSIG1, IQGAP1, IQGAP2, IRF4, ITGA3, ITGA4, ITGAD, ITGAE, ITGB8, JAML, KCNAB2, KCNE1,
KCNN4, KCTD15, LACC1, LAMP1, LCP1, LDLRAD3, LGALS1, LGALS3, LGALS9, LGALS9B, LGALS9C, LILRA1, LILRA2, LILRA3, LILRA4, LILRA6, LILRB1, LILRB2, LILRB5, LIPA, LITAF, LMNA, LPL, LRP5, LRRC3,
LSP1, LTA4H, LYZ, MACC1, MAPK13, MAPK6, MARCO, MATK, MBOAT2, MCTP1, METRNL, MFSD6, MGLL, MITF, MLLT3, MMP9, MOSPD1, MPP1, MPZL3, MRAS, MREG, MRPS6, MS4A6A, MS4A6E, MSMO1,
MT-ND6, MT1X, MT2A, MYL12A, MYL12B, MYL6B, MYLK, NCEH1, NCF2, NDUFA1, NDUFB9, NENF, NHS, NIBAN2, NLRP12, NOP10, NPC2, NR1H3, NRIP3, OPTN, OTOA, OTUB2, PABPC1, PABPC3, PALLD,
PAM, PAPSS1, PAPSS2, PCBD1, PCSK6, PDE6G, PDK4, PGAM1, PGAM4, PGD, PHLDA1, PIM3, PKM, PLA2G7, PLD3, PLIN2, PLP2, PLXNC1, PMP22, PPM1H, PRDX1, PRKAR2B, PRXL2B, PSMB3, PTGFRN,
PTPN22, PZP, QPCT, RAB11FIP4, RAB13, RAB20, RAB42, RAB7B, RAB9A, RALA, RAP2B, RARA, RASSF3, RFLNB, RGCC, RHPN1, RNASE1, RNY1, RPL39L, RRAGD, RTN1, S100A4, S100A6, S100A9, S1PR4,
SASH1, SCD, SDC2, SDHB, SECTM1, SEL1L3, SELENOP, SEMA3C, SEMA6B, SEPTIN9, SGTB, SH3BGRL3, SH3BP5, SH3PXD2B, SLAMF8, SLC16A6, SLC22A15, SLC22A4, SLC25A20, SLC25A24, SLC25A43, SLC25A51, SLC25A52, SLC26A11, SLC2A14,
SLC2A3, SLC2A6, SLC31A2, SLC38A1, SLC38A6, SLC39A8, SLC41A2, SLC45A3, SLC5A3, SLC9A7, SLCO3A1, SMIM3, SNORD33, SNTB1, SOCS3, SOD2, SPA17, SPARC, SPSB1, SQLE, SQSTM1, SRD5A3, SRXN1, ST14, STBD1,
STK39, STRIP2, SULF2, SULT1A1, SULT1A2, SULT1A3, SULT1A4, SYN2, SYNJ2, SYTL1, TAGLN2, TALDO1, TBC1D2, TCN2, TDP2, TDRD9, TFRC, TGFBI, THBS1, TIE1, TIFAB, TIMP1, TLR8, TMEM38B, TMEM53,
TNFRSF9, TNFSF14, TNFSF15, TNNI2, TNS1, TOP1MT, TRIAP1, TRIM47, TSPAN4, TUBB3, TXN, TXNRD1, UQCR11, UQCRH, UQCRHL, VAT1, VCAN, VDR, VIM, VNN1, ZNF382, ZNF704

Study: PMID:28671693
